# GSE201217_4_v_6_usf2_mouse

Organism: Mus musculus (genes given as human orthologs)
Source: Harmonizome dataset RummaGEO Gene Perturbation Signatures
Set type: gene perturbation
Association: gene-gene perturbation associations by differential expression of genes across RNA-seq samples from NCBI GEO
Measurement: gene expression by RNA-seq

usf2 shrna treated pwk unirradiated control tail primary fibroblast knockdown none vs usf2 shrna treated pwk irradiated 6 hours tail primary fibroblast knockdown ionizing radiation 15 gy (RummaGEO, )

Increased expression (1470):
ARFGAP2, RBM14, IL36R, PTCD3, AP1S1, ZFPM1, RRM1, CS, CNNM1, FOSL1, SSNA1, BTBD10, DNAJA3, NDOR1, TP53, GGTA1, FLNA, TRIO, MED22, CNOT12, ERH, ERCC5, THAP12, ZSWIM6, CCZ1,
BLOC1S2, AGPAT2, ATP5MK, EI24, EIF2D, TOP1MT, SPRTN, MAB21L3, DGKZ, OTUB1, POLR2E, ERCC4, PSMC4, INPP5A, FABP5, MED9, CCN1, DYNC1LI1, WNT10A, MGAT5, ARL8A, SIRAL2, NKX3-1, ANKRD34A, SGSM2,
FHL1, ASB8, COPS7B, SBK1, TMBIM4, PARD6G, MYL9, CSRP1, ACTA2, TACC2, PSMD6, POU4F1, NUBP1, TUT1, HACD2, TFE3, ZBTB5, RAD17, IMPACT, SLC25A15, BOK, BCAS2, UBR7, MYD88, TOR1B,
ASB1, UBE2E3, NDUFB9, GTF3C2, RNASEH2A, PICK1, SENP3, BLMH, TMEM141, SYF2, SLC11A2, HMG20B, TAF1C, BTF3, GSS, SELENOI, EBNA1BP2, VPS33A, DYRK3, SCAMP2, EMD, DOT1L, MEX3C, CLPP, STEAP1,
PIGF, RNF169, PSMA2, ADGRG5, PSMC1, PPM1G, DCAF12, TRIM3, GCK, NELFCD, COA5, SDC1, RHBDF2, ELOA, TMEM259, EXOSC1, TUBGCP3, SLC66A2, SLC4A1AP, BEGAIN, CDKN1A, GMIP, RASSF6, RNPS1, SCARB1,
MMP15, NEFM, DHX30, REXO2, POLDIP3, BAP1, PLEKHM2, TOMM40, FLYWCH1, PREP, WDR45B, UBA2, ACTN1, PGD, EMC7, RELA, ATOSB, PPP2R2D, CSRNP2, ALAD, CAP1, ETS2, SLC2A9, SPECC1, NT5C,
PREPL, ANO3, NUP43, VCL, BCL7B, CWC27, SBF1, HSP90AB1, PDHX, MPRIP, TNK2, TESK1, PPP1R1A, EIF2S2, ZMAT3, PCDH7, SLC5A5, RNF181, SUMO3, POLK, MRPL46, KAT8, LIME1, DSTN, UBE2O,
LMTK2, CASKIN2, STIMATE, PSMD7, CACTIN, HEXIM1, NT5C2, HSPB1, SLC20A2, LRATD2, KNOP1, RNF139, UMPS, RPS19BP1, FAM20C, MED8, ZCCHC3, TFRC, UQCRC1, PRODH, UBE2I, TLN1, ELP5, CD81, PSMA6,
ACTB, RELL1, ABCB1, RPL24, LTB4R2, PLXNB1, ZNF207, GPAA1, IL12RB1, PITPNM1, EIF3K, ENTR1, PTPN7, KATNB1, NUDT22, POLR2A, TTLL12, MRPL21, RPS11, ABL1, CCT3, EIF3I, AAAS, FAM216A, VOPP1,
MGAT4B, APAF1, ZNF428, LZIC, ADRB2, RIPK3, SLC37A2, AP2A1, PPP1R10, TRIAP1, REPIN1, MAPKAPK2, SACK1E, RPS19, ABHD17A, TUBB6, NOP10, METTL3, LEO1, DPF2, FBXO34, HELQ, PHC2, PGF, TINF2,
CNOT10, ABRACL, RASD2, SRXN1, EIF2B5, MRPS18C, SOX13, RBM17, MYO1C, QRICH1, OPA3, ARPC5, KCNJ4, CORO1C, CENPT, CPT1C, PHB2, DIABLO, RBBP7, MYO3B, TMED1, AKAP1, TBC1D25, SDC4, STARD7,
ATXN1L, HEATR1, KANK3, KCNQ5, CCNQ, STRA6, FOXS1, ARHGAP44, DLST, ANKS1B, MARK3, STYK1, USP14, DDIT4L, WDR48, NOL6, PRKD2, COX10, INKA2, CHD7, BAG2, RBBP4, CBL, EIF3L, ARHGEF5,
MED29, NFE2L2, SGK1, POP4, DDX24, GABARAPL1, WDR18, N4BP3, CLPB, TATDN2, ERCC1, MICALL1, PSMA3, FBXO38, EPB41, TBL3, SLC6A9, FHIP1B, RAB7A, MED15, MSH6, TARBP2, KATNBL1, ANAPC7, CAMSAP1,
C11orf58, TSLP, ATF4, SMPD4, FDX2, NCS1, ARPC4, CLPTM1L, SMU1, ANKRD50, TEX10, TRAF4, SERTAD1, MAPKAPK5, METAP2, SLC35A4, MDM2, BTBD19, MED10, AXL, PLEKHB2, GORAB, BRK1, SLC26A1, MARCHF5,
SMDT1, CLASRP, HMX2, C19orf47, ZNF800, NHP2, NFRKB, WDR73, HERC3, SUSD6, AP2M1, UBALD1, TOMM6, TJP2, FHOD3, GCAT, NFYB, PDCD6IP, EIF3B, DDX49, DBR1, LARP1B, HS6ST1, POLR1A, REV1,
CNBP, FLNC, NIBAN2, POMP, ADAM19, TUBA1C, ATP1B1, POP5, UBQLN1, PTPN11, POM121C, ZNF574, RIC8B, HARS1, TMC7, ATP5F1D, RBM3, RRP12, TMEM63B, CKAP2, AXIN1, SNAPC2, AQR, ZBTB9, RFC5,
FEZ2, KRR1, CNN1, PSMD13, SART1, ZNF410, CCT4, UQCRFS1, VDAC3, RRP8, CCT6A, MYBL1, TBC1D10B, PKNOX1, NLK, RPS24, SYNDIG1L, RPRM, TRMT1, CCN2, MMRN2, FERMT2, SLC25A4, MAOA, KIF2A,
PITPNM2, ZWINT, FXYD1, POLE3, MCM3AP, CCR1, PSMD1, OTUD4, UBE2D2, DIS3, MRPS22, MAPK14, XRCC3, TSEN54, DOCK5, PSME3IP1, CKMT1B, ZSWIM7, SECISBP2, MOCS2, RXYLT1, EIF3D, CNOT9, TXNL1, HAT1,
DDX23, KANSL2, PSMC6, C3orf38, GABRB3, PLAGL2, SMURF1, TRAK1, PRPF8, PDRG1, CHUK, ESRRA, NUDCD2, KIF1C, DVL1, STAM, GFER, RALB, RAB35, RRAS2, ZBTB39, UPP1, NAA20, KLHL22, FAM219A,
PYM1, CRACDL, RAP2B, SLC5A8, PLXDC1, TAGLN, HSBP1, MMP17, ZNF7, UBE2J2, WDR91, SLBP, SNRNP70, PRDX1, TRRAP, BLCAP, UFM1, JPH2, VENTX, HNRNPK, TFAP2E, MRPL2, NOC2L, BLVRB, PKP2,
INIP, CNIH4, AGPAT3, SFXN1, BOP1, RPL7A, NDUFA11, MRTFA, RPUSD3, TERF2, RNF187, TOR1AIP2, STIM1, CCNG1, RAPH1, BET1L, MSRA, PPIA, ATP5F1B, MAU2, UBE2J1, SLC19A2, MAEA, GNB1L, MAP1A,
GTF2E1, RAB5IF, ZNF48, SDHAF1, INTS5, AJUBA, MLST8, DNAJA2, RFC3, PTP4A1, ACTN4, SLC25A46, FGF18, PTRH1, BCL7A, XPO6, SKP1, PDLIM5, SMG5, TIRAP, GAB2, SNTA1, KIAA1614, SNRPD1, AHCY,
SH3YL1, ZNF768, COXFA4, MED24, INF2, LONRF1, PPP2R1A, RELB, TNFRSF12A, ANAPC16, PIN1, KLC2, PRDM4, TSTD2, RAMP3, IPO5, ZNF280B, PHOSPHO2, SF3B6, KCTD20, SRSF2, ACTL6A, AARS1, GLRX3, RBM4,
PUM3, COL4A2, PARVA, ALS2, CCDC51, TOR2A, PIDD1, NDUFB6, SLC25A3, LTB4R, ARF3, MAP3K3, GRPEL1, TIMM50, FBXL18, GTF3C1, UBTD1, FIZ1, CYTH2, TTC4, BCL2L1, TRAK2, FBXO33, RGS12, DENR,
ZNF143, PLEKHG2, VPS36, VSIG10L, G3BP2, FAM180A, KHDC4, WDR6, SLC25A25, CLK2, M6PR, LAMTOR3, JADE1, SMARCD1, CHLSN, PLXNA1, SF3B4, KLF4, TPM1, SLC39A10, SMOX, PSMB5, BAK1, NQO1, ZNFX1,
TAPT1, ARHGAP23, COX5B, KCTD5, BSDC1, CISD1, KIF1A, EIF6, PSMD4, SOD2, FAS, RNF4, SARM1, ESPN, PHTF2, UQCRB, HNRNPAB, PPM1F, PES1, VCF1, ZC3H8, PAK2, RABGEF1, RPP21, UTP20,
MAPK1, NACC1, STX6, PSMD8, ACOT9, ADAR, SPRYD4, CNN2, EXOSC9, HSPB6, GEMIN6, PPP2R5D, PHF5A, MRPL16, TPM3, GET4, MLLT1, GTPBP6, CAB39, CIAO2B, LASP1, DGKQ, GTF2F1, ZNF646, RPUSD1,
TSFM, ZNF787, CYC1, BZW2, ALAS1, WDR70, PRKAR2A, RETSAT, KCNJ12, TUBB2A, PSMD2, IPO13, NOM1, SLC16A6, ESYT2, RWDD1, C16orf90, MRPS31, BRPF3, PRR14, BICRA, ATAD1, YARS1, FIBCD1, PRICKLE3,
LETM1, SLC6A8, NOP14, ETF1, PSMB3, SH3BP1, CGRRF1, COPS6, RRP36, SIVA1, ABHD4, TSC2, MTHFD1, AEBP2, TMEM128, SH3RF1, CCT7, GRK6, ABCB10, PTPN21, XPO5, SENP5, CLK3, TRAPPC10, PIERCE1,
FAM107B, DCXR, CA2, FANCE, PINX1, EXOC8, FRMD8, NCOR2, COG8, RBM28, OTUD7B, ATP13A1, MRPS2, HRAS, MCM7, VAC14, DRG2, ASB6, CAD, CLCN2, KHDRBS3, TOM1L2, TBC1D1, NXN, BRPF1,
STRAP, THOC5, SCRIB, BAG6, SUPT6H, MYH9, CARD10, PSMC2, ANKRD49, CTR9, HSPB8, PCBP2, CHST11, ENTPD6, PIP5K1A, ABCC4, PRMT5, IRAK2, RPF2, COX6B1, STAB1, C19orf25, USP4, PHLDA1, AK1,
CEP76, PTPN14, GATAD1, GEMIN4, CEP170B, CPNE2, PALS2, ABCC1, PRPF6, CPPED1, FRMD6, ARL6IP5, NDUFS8, DDX21, CLDND1, RHOD, ROBO3, CFAP157, GPC1, PPP2CB, MKNK1, NIPAL1, EDC4, CMTM6, AKIRIN2,
WHAMM, RIN1, FLNB, INTS1, DDIAS, TRIM16, CMIP, QRSL1, AGO2, RMND5B, REXO1, CLN8, KAT7, CHD5, FHIP2B, YBX3, SMG8, SNRPF, POMGNT1, CREB3L1, ZRSR2, TMEM120A, APRT, MIER2, NARS1,
PDCL3, EREG, SEC23B, UBL3, UBE2M, MAX, RAB10, PEG10, HACD1, GRHL3, RBM38, DCAF7, KCTD11, CHTF8, DNAJC5, DZIP1L, PRMT7, TPM2, ZBTB7B, SLC35D1, PRDX5, MSN, PPP1R13L, DGKD, PHRF1,
PSMC3, TOMM70, TXNDC9, CCM2, TMBIM1, MAPKBP1, PLPP1, BIN1, TBC1D2, PSMD11, NDUFB10, ETV3, RNF215, UBAP1, VPS18, ANKRD33B, MRPL35, COQ10B, SLC39A6, GLRX5, CNN3, SLC7A1, MAFK, ACTG1, BRAP,
TMEM134, ELOVL4, MAP2K4, PHF23, RNF39, ESS2, EIF2AK4, TOMM20, TXNRD1, RAB39B, DRG1, TUBA1B, HAUS2, PLEKHO2, CEP250, RCC2, ST6GAL1, TMEM127, WDR46, CLPTM1, NDUFA9, ICAM1, FBXO28, GLE1, USP39,
C1QBP, RECQL4, BRF2, NMT1, NSMCE2, ZMIZ2, PRSS23, GAPVD1, PFN1, CCNYL1, RPA1, ELOF1, MARCKSL1, PANX1, HMGN1, ERICH1, RNMT, FAM53A, FUS, ARHGEF17, SURF6, RRAGA, WNT11, CARS1, EED,
NCLN, VPS45, CYCS, CARHSP1, MLLT11, RAB21, DCAF4, PLRG1, RANBP1, MAML1, TNFAIP1, EDC3, POMT2, ACAD9, ILF2, NXPH3, CDIP1, ANO1, LENG1, SIDT2, ZNHIT2, MRPS7, COQ7, RTBDN, SLC25A39,
SCX, ESD, INPP5D, NOP9, GAREM1, MAST4, GCLM, RRP7A, PTP4A3, WBP11, KARS1, TXNIP, PLAA, GPS1, CCNT1, CDK11B, ZSWIM4, ILK, SPSB3, SMARCA4, WIPI2, MICOS10, UBAC1, FIS1, VPS33B,
PSMD12, RASGEF1A, SHROOM4, CRIP2, MICALL2, UTP3, PMAIP1, OTUD5, PSME3, SCAND1, NATD1, LEPROTL1, SLC35E3, DDX19B, PALM2AKAP2, TPM4, ACO2, SAC3D1, ABHD13, STRN4, CPSF1, CLDN12, GFM1, CCT2, ME1,
MTMR10, ERCC3, CCDC88C, EHBP1L1, SOWAHB, EMC4, MMP10, EIF4G2, C5orf52, NUP155, TNPO2, NMNAT1, MED4, TCP1, PPP1R12C, PGS1, PRPF31, FAM110A, NUP93, TUBGCP2, SETD1A, NR2F6, MAT2A, RPL19, RRAGD,
PTPMT1, PABPN1, NDUFV1, TPST2, MLF2, DNAJC11, DHX8, GEMIN7, FBRS, GDE1, GNL3, IRF2BPL, SLC12A4, STOM, MYH11, INHBA, USP5, PCSK4, PDE12, TRABD, PSMB7, TOLLIP, MTNAP1, SLC7A11, DUS1L,
TMSB4X, YWHAZ, REM1, TUBB4B, SRC, PDCD11, ZBTB22, RPL36AL, GTF2H1, PRDM15, EIF5A, CHMP7, SLC25A44, BCAR1, UBR2, RMP64, HMGXB3, EPHX1, PARL, MANBAL, BNIP2, PITPNA, ILRUN, SLC16A13, SBDS,
STK35, COL4A1, MTPAP, EDA2R, SERGEF, MAP2K2, FBXW11, CCT8, UBE2V1, PUF60, DENND2C, LACTB, PCDH15, SNRPB, WDFY1, RPUSD2, ASS1, ATP5F1A, TTL, GPX4, TYW5, ARHGAP35, PRKAG1, HINFP, WWTR1,
C6orf47, WDR89, TJAP1, COPRS, DHX38, ETFB, DNAJC9, KPNA1, URI1, GATAD2A, MEPCE, GCLC, EXOC2, FXR2, SYNJ2, EIF2B2, SLC39A7, MCAM, PLPBP, ATP1B3, HPRT1, ABHD2, QPCTL, DDX56, ADAMTS8,
ACTR10, LBHD1, SFSWAP, NIPAL4, PGRMC1, ADGRA2, PA2G4, ALKBH3, MIDN, ABL2, HCK, COBLL1, LSG1, NDUFAB1, PCSK9, CASP3, DGCR8, CSF1, TALDO1, TMEM70, PAF1, HIVEP2, CHERP, NOTCH3, PSMC5,
WRAP73, TMEM38A, SUV39H1, RYR1, AP5B1, FTSJ3, PSMC3IP, MAPRE1, CNOT11, TMEM147, NEURL1, CCNE1, SMG7, ARPC2, MAP4K4, NAA40, ADRM1, EHD4, MTCH2, CLUH, ARHGAP31, ANKK1, CIAPIN1, DHPS, PPP1R8,
HADHB, HM13, CSRNP1, ABCF2, SESN2, GBA2, TFIP11, PPM1D, PAK1IP1, LIG4, TIMM17A, SERPINE1, PRMT1, XRN2, ZDHHC16, RHOT1, GPATCH3, FAT1, HOMER3, EZR, ARK2N, SLC20A1, TFDP1, PFN2, SNRPD3,
PLK2, TMCC1, ATP5PO, LUC7L, ACTR1A, SLC25A22, MIEF1, PAQR4, WDR1, POLR2F, PTGES3L, CACYBP, XIRP1, GPATCH2L, MTREX, BCL10, TUBGCP6, UFD1, NKRF, TAP1, UXT, CSTF3, SAFB2, SACK1H, EIF1AX,
ITPRIPL2, DDX39A, USP54, PITHD1, LRCH4, PTK2B, MAP3K6, PFDN1, RECQL5, SMIM12, BRIX1, ZSWIM8, PRR13, SNX30, CYRIB, WHRN, CHST7, SPEN, NUP133, FBXO46, SF3B3, RTCA, DPH5, MED6, SCAMP5,
KLHL23, EXOSC4, FAM20B, DLK2, CCT5, DEGS1, TNFRSF10B, ANKRD13B, GABPB1, SRF, RBM18, PLEKHF2, RRN3, NOL9, CSNK1E, TNKS2, SLC41A2, DHX9, CBS, WDR36, GPN2, MAP3K11, CCNO, NOL11, SRPK1,
CCDC124, RPL27, RUSC2, AMPD2, AIF1L, DLAT, PRPF19, DUSP6, RBM42, PHLDA3, CELF1, PMPCA, CDC34, SLX4, ZNF592, CMTM7, ACTG2, POLR3A, NIPA2, GTSE1, RPS27L, ICMT, INPPL1, ATP6V1H, FAM168B,
SLC25A48, TMEM183A, GASK1B, HNRNPDL, LRPPRC, ODC1, APBB3, TSC1, MYO19, TOE1, EHD1, PRPS2, PRPF38A, NUP88, GPKOW, CIPC, MIGA2, MAK16, SGMS1, TAX1BP3, ELOB, AMFR, EIF2B3, KLHL18, HSPA9,
ZC3H10, SAP30BP, GNE, KCMF1, TUBB, CTDP1, MOSMO, RHOT2, CGREF1, TMEM184B, SCAF4, MAP2K1, IFI30, UPF3A, UBXN1, EIF5, AMOTL2, UBQLN4, ABCF3, PMM1, BAZ2A, ALOX5, LRRC32, DTNBP1, EIF1AD,
TRMT10A, DUSP16, NUBP2, PELP1, NDUFA12, SOCS7, PDGFA, G6PD, TEPSIN, SLC25A5, LAS1L, BMAL1, LSM12, ATP6V1D, DCUN1D3, MRPL49, NOTCH1, SKIC8, PLCXD2, MRPL20, PCNA, ADCY6, TNS3, E2F8, MYL6,
TCHP, UBR4, ALKAL1, SAMD4B, PPP1R18, ZNF687, AEN, SEC14L5, TMEM234, ABT1, FNDC10, CRTC2, MYO10, ADAT3, ANKMY1, ATP5MG, WDR75, ZNF385A, GRAMD2B, PDCD2L, ARL4D, DMWD, ENC1, RAPGEF1, PI4K2A,
BTG2, AHCTF1, PDLIM7, COX5A, PNO1, DEF6, SLC48A1, MRPL51, MTNR1B, TRIM11, ARMC5, ZNF365, BBC3, DNAAF2, POLRMT, SCAP, EIF3G, RAB40C, CSNK1G1, HSPA4, FKBP1A, SDHB, ANKRD13D, APOO, AMBRA1,
TXNRD3, NPLOC4, AFTPH, KLHDC2, ATP6V0C, ELL2, INAFM2, TRAPPC14, CERS2, CFL1, ANKRD52, RRP1, MSRB1, SYDE1, PTPN23, USPL1, FHL3, GPAT4, GSR, NPHP4, ACTR3, PTBP1, ZNRD2, GHITM, MRS2,
NUP214, NANOS1, NACA, RAD23B, MRPL22, NDUFV2, HTRA2, STK4, ARL6IP4, TRIM7, MYRIP, ARPP19, IER5, MYO9B, TEC, MDH2, TMEM37, HYAL2, CCDC43, TSR2

Decreased expression (1424):
AAMDC, ABCA1, ABCA7, ABCB8, ABCC3, ABCD1, ABCD2, ABCD4, ABHD14B, ABHD18, ABI3BP, ABLIM1, ACACB, ACADL, ACADSB, ACAT1, ACKR4, ACOT11, ACSF2, ACSL1, ACSL4, ACSS2, ACSS3, ACVR2A, ADAM10,
ADAM12, ADAM17, ADAM9, ADAMTS10, ADAMTS12, ADAMTS15, ADAMTS2, ADAMTS9, ADAMTSL3, ADAMTSL4, ADARB1, ADCK2, ADD1, ADGB, ADGRL2, ADHFE1, ADIPOR2, AEBP1, AGBL2, AGBL3, AGGF1, AGMO, AGO3, AGTRAP, AHI1,
AHNAK, AK5, AKAP9, AKNA, AKTIP, ALDH1L1, ALDH3B1, ALDH6A1, ALDH9A1, ALDOC, ALKBH5, AMER1, ANAPC2, ANGPT1, ANGPTL7, ANKRD12, ANKRD16, ANKRD24, ANKRD46, ANP32A, ANPEP, ANXA9, AP3B1, AP3M1, AP3S1,
APBA1, APLP1, APLP2, APOL6, APP, APPL1, APPL2, ARAP1, ARAP3, ARB2A, ARHGAP18, ARHGAP33, ARHGAP42, ARHGAP5, ARHGEF10, ARHGEF11, ARHGEF19, ARHGEF25, ARHGEF33, ARHGEF6, ARID4B, ARID5A, ARL15, ARMC2, ARMCX1,
ARMH3, ARMH4, ARRB1, ARRDC3, ARRDC4, ARSA, ARSB, ARSI, ARSK, AS3MT, ASAH1, ASAH2, ASH1L, ASPG, ASPH, ASPM, ATAD2B, ATAT1, ATF7, ATG10, ATG4C, ATP11B, ATP12A, ATP2B4, ATP6AP2,
ATP7B, ATP8B4, ATRNL1, ATRX, ATXN7, AUTS2, AVPR1A, AZIN2, B3GALNT1, B3GLCT, B3GNT3, BABAM2, BACE1, BBS1, BBS12, BBS2, BBS9, BBX, BCAS3, BCKDHB, BCL3, BCL6, BCL9, BCLAF3, BEND6,
BET1, BFSP1, BGN, BHLHE40, BKGD, BLACAT1, BMF, BNC2, BNIP3, BNIP3L, BORCS8, BSG, BST1, BTBD2, BTD, C10orf62, C11orf96, C14orf93, C19orf12, C1orf115, C1orf116, C2CD5, C4orf33, C8orf48, C9orf72,
CA5B, CABIN1, CABLES1, CACNA1A, CACNA2D1, CALML4, CAMK2N1, CAMKK2, CAND2, CANT1, CAPN5, CAPRIN2, CASD1, CASP6, CAST, CBLN1, CBLN3, CBR1, CBX3, CBX6, CC2D2A, CCDC125, CCDC138, CCDC159, CCDC170,
CCDC18, CCDC27, CCDC28B, CCDC3, CCDC8, CCDC82, CCDC90B, CCDC91, CCDC92B, CCN5, CCNB2, CCNC, CCNG2, CCNT2, CCPG1, CCSER2, CD164, CD248, CD302, CD34, CD47, CD55, CD82, CD99L2, CDC14B,
CDC27, CDC50A, CDH17, CDK14, CDK15, CDK16, CDK20, CDK6, CDO1, CDON, CEBPA, CEBPD, CEBPG, CELA1, CEND1, CENPF, CEP112, CEP131, CEP15, CEP162, CEP170, CEP350, CEP85L, CERS1, CERT1,
CFAP210, CFAP251, CFAP54, CFLAR, CGGBP1, CHAC2, CHD3, CHI3L1, CHM, CHPT1, CHRD, CHRNB1, CHST10, CHST12, CILP, CKAP5, CLCN3, CLDN15, CLDN2, CLEC14A, CLEC1A, CLU, CLXN, CLYBL, CMPK1,
CMTM3, CMYA5, CNKSR3, CNNM2, CNOT6L, CNTD1, CNTLN, COG5, COG6, COL11A1, COL12A1, COL14A1, COL15A1, COL16A1, COL24A1, COL3A1, COL5A1, COL5A2, COMMD8, COMP, COPG2, COQ8A, COQ8B, COX4I2, COX7A1,
COXFA4L2, CPA6, CPD, CPED1, CPLANE1, CPXM1, CR1L, CREB3L2, CRELD1, CROCC, CROCC2, CROT, CRY2, CRYZ, CRYZL1, CSDC2, CSGALNACT1, CSGALNACT2, CSMD1, CSPP1, CSTPP1, CTDSP1, CTDSP2, CTF1, CTHRC1,
CTNNAL1, CTPS2, CTSF, CTSH, CTSO, CUL4B, CUL7, CUL9, CXCL12, CXorf38, CYB5R3, CYGB, CYP39A1, CYP4V2, CYS1, DAB2, DAGLB, DAP, DARS1, DARS2, DBP, DCAF6, DCLK1, DCLRE1A, DCTN5,
DDIT4, DDX17, DDX50, DEF8, DENND11, DENND1A, DENND4A, DEPDC5, DEPTOR, DERL3, DHX57, DIAPH2, DIP2A, DIPK2A, DKK3, DMKN, DMXL2, DNAH8, DNAI4, DNAJC1, DNAJC10, DNAJC13, DNAJC3, DNALI1, DNM1,
DNPEP, DOC2B, DOCK1, DOCK11, DOCK7, DPP8, DPYSL2, DRAXIN, DROSHA, DSE, DSEL, DST, DTX3, DTX3L, DYNC1LI2, DYNC2H1, DZANK1, DZIP3, EBF1, EBPL, ECE1, ECHDC1, ECI2, ECM1, EDA,
EEF1AKMT2, EEIG2, EFEMP1, EFEMP2, EFHB, EFHC1, EFNA2, EGLN1, EGR1, EHBP1, EID1, EIF2AK3, ELAC1, ELMOD2, ELMOD3, EMC2, EMILIN1, EMILIN2, EML2, ENO2, ENOX1, ENPP1, ENTPD2, ENTPD5, EPB41L2,
EPB41L4B, EPHA1, EPHB6, EPM2A, ERBIN, ERLIN2, ERLN, ERO1A, ETFA, ETNPPL, ETV1, EVI5L, EXOC3L1, EXOC6B, EXTL3, FAABTP, FAM114A1, FAM114A2, FAM117B, FAM120C, FAM124A, FAM13C, FAM149A, FAM169A, FAM184B,
FAM20A, FAM217B, FAM3C, FANCL, FBH1, FBLN1, FBLN2, FBXO10, FBXO21, FBXO27, FBXO31, FBXO36, FCGRT, FCRLB, FER, FGF10, FGF11, FGR, FHIP1A, FIBIN, FIGNL2, FKBP14, FKBP7, FLOT1, FMO1,
FMR1, FN1, FNDC1, FNDC3A, FOCAD, FOS, FOXC1, FOXO1, FOXO4, FOXRED2, FPGT, FRA10AC1, FRMPD4, FRRS1L, FRS3, FSTL1, FTO, FUNDC1, FUT2, FYB2, FYCO1, FZD1, FZD2, FZD4, G2E3,
GABPB2, GABRA3, GADD45A, GALK2, GALNS, GALNT13, GALNT15, GALNT2, GALNT4, GALNT9, GAMT, GANC, GAPDHS, GARIN5A, GAS1, GAS2L3, GAS6, GATB, GCC2, GFRA4, GGCX, GGH, GGT5, GIPR, GJC2,
GLG1, GLI2, GLI3, GLIS3, GLRB, GLT8D1, GLT8D2, GM2A, GMCL1, GMDS, GNAZ, GNG2, GNGT2, GNPTAB, GNS, GOLPH3L, GPCPD1, GPR146, GPR162, GPR180, GPRC5B, GPRIN3, GPSM2, GPSM3, GPX3,
GPX7, GRAMD2A, GRB10, GRB14, GRK5, GSE1, GSTK1, GTF2I, GUF1, GYS1, GZMH, H1-0, H1-10, HACD4, HACL1, HCFC1R1, HDAC4, HDAC8, HDDC3, HEATR5B, HFE, HGF, HGSNAT, HHAT, HHEX,
HHIPL1, HLA-DMA, HLCS, HLTF, HMCN1, HMGCLL1, HMGCS1, HMGXB4, HNMT, HNRNPA2B1, HOGA1, HOXA1, HOXA3, HP, HP1BP3, HPS1, HPSE, HSCB, HSD11B1, HSD17B11, HSD3B7, HSP90B1, HSPA5, HTR1D, HTRA3,
HYCC1, HYDIN, ICE2, ID3, IDH1, IDS, IFNGR1, IFT122, IFT172, IFT25, IFT46, IFT52, IFT56, IFT57, IFT70B, IFT74, IFT80, IFT88, IFTAP, IGFBP4, IGIP, IGSF10, IGSF3, IL10RB, IL13RA1,
IL13RA2, IL15RA, IL16, IL17RA, IL17RC, IL18, IL18R1, IL1RAP, IL1RN, IL38, IL6, IL6R, IL6ST, INCA1, ING2, ING3, INSIG2, INSYN2B, INTS8, INVS, IQSEC2, IRAK3, IRAK4, ISG20, ISLR2,
ISOC2, ITFG1, ITGA11, ITGA2, ITGA9, ITGB3BP, ITM2B, ITPR2, ITSN1, IVD, JARID2, JKAMP, JMJD1C, JUNB, KAT2B, KAZN, KCNA7, KCNAB2, KCND1, KCNH3, KCNIP3, KCNN1, KCP, KCTD15, KDM3A,
KDM4B, KDM7A, KHNYN, KIAA0319L, KIAA0513, KIF13B, KIF16B, KIF5A, KIF9, KIFBP, KIRREL1, KIZ, KLF7, KLHL33, KLHL5, KLHL9, KMT2C, KMT2E, KNG1, KNSTRN, KTN1, L3HYPDH, LAMA2, LAMA4, LAMB1,
LAMC2, LARP6, LBP, LDAH, LDLRAD4, LEPROT, LGALS2, LGI3, LGMN, LIFR, LIPA, LMBR1, LOC728392, LOX, LPAR1, LPGAT1, LPL, LRIG2, LRP1, LRP2BP, LRP3, LRP4, LRRC45, LRRC49, LRRC75B,
LRRCC1, LRRK1, LRRK2, LRSAM1, LTBP3, LVRN, LYPD6B, LYPLAL1, LZTFL1, LZTS1, MAFB, MAGED2, MAGI2, MAMSTR, MAN1A1, MAN1C1, MAN2B2, MANEA, MANSC1, MAP2K6, MAP3K4, MAP4, MAPK3, MAPRE2, MARCKS,
MARK1, MARVELD1, MATCAP1, MATN2, MATN4, MBLAC2, MBTPS1, MDFIC, MEDAG, MEGF8, MEOX2, METTL21A, METTL23, METTL27, METTL4, METTL9, MEX3D, MFAP5, MFSD12, MFSD6, MGST2, MGST3, MIA3, MICU2, MINDY2,
MISO1, MKNK2, MLH3, MMAA, MMAB, MMP11, MMP19, MMP25, MMUT, MNMIP1, MNT, MOSPD2, MOV10, MPDZ, MPP1, MPP2, MPPE1, MRAS, MRC2, MSI2, MST1R, MTCH1, MTHFD1L, MTIF2, MTMR11,
MTUS1, MXI1, MXRA7, MXRA8, MYCBP2, MYH7B, MYL12B, MYL3, MYL6B, MYO1B, MYO1D, MYO7A, MYOF, NAAA, NAALADL2, NAB1, NAGA, NAGK, NAMPT, NAT9, NBL1, NCAM1, NCOA7, NDFIP1, NDP,
NDRG1, NDRG2, NDRG3, NDRG4, NDUFAF3, NECAB1, NEDD4, NEK1, NEK6, NEURL1B, NFIA, NIBAN1, NIM1K, NIN, NIPAL2, NMI, NNMT, NOD1, NOG, NOL3, NOS2, NOX4, NPAS2, NPHP1, NPHP3,
NPY1R, NPY5R, NR2F2, NR3C2, NR5A2, NRBP2, NRIP1, NRIP2, NRN1, NRP1, NRP2, NT5E, NTN1, NTN3, NTNG1, NUCB2, NUDT13, ODF2L, ODR4, OGFRL1, OLFM1, OLFML2A, OLFML2B, OLFML3, OPN4,
OPTN, OR6S1, ORAI3, OS9, OSBPL8, OSBPL9, OSGEP, OSGEPL1, OXR1, OXTR, P3H3, P4HA2, P4HA3, PACS2, PAIP2, PAPPA, PAPSS1, PAPSS2, PARD3B, PARP11, PARP12, PARP16, PARP4, PARP9, PCCA,
PCCB, PCDHB14, PCMTD1, PCNX1, PCNX4, PCOLCE, PCSK5, PCSK6, PDCD4, PDE10A, PDE1A, PDE3B, PDE4D, PDE6D, PDE7A, PDGFD, PDGFRA, PDGFRL, PDIA3, PDIA4, PDIA6, PDK1, PDLIM2, PDP1, PECR,
PENK, PER1, PER2, PER3, PFKFB3, PFKL, PFKM, PGAP2, PGBD1, PGGHG, PGK1, PGM2L1, PHKA1, PHKA2, PHKB, PHYH, PI15, PI16, PIF1, PIGB, PIGG, PIGP, PIGS, PIK3IP1, PIKFYVE,
PKD2, PLAAT3, PLAC8, PLAC9, PLAT, PLBD2, PLCB1, PLCL1, PLD1, PLEK, PLEKHA2, PLEKHA5, PLEKHF1, PLEKHN1, PLIN3, PLOD1, PLPP3, PLSCR4, PLXDC2, PLXNA2, PLXND1, PNPLA8, PNRC1, POC1B, POFUT3,
POGLUT3, POLR3GL, POLR3K, POMK, POMT1, POU6F1, PPA2, PPARGC1A, PPM1K, PPM1L, PPP1R36, PPP1R3B, PPP1R3C, PPP1R3G, PPP1R9B, PPP3CA, PRAF2, PRDM5, PRELID2, PRG4, PRIMPOL, PRKDC, PRKG1, PRLR, PROS1,
PROSER3, PROX2, PRR33, PRR5, PRRG1, PRRT1, PRRT2, PRRT3, PRXL2C, PSD, PSD4, PSEN2, PSMB8, PTGER1, PTGFR, PTGFRN, PTH1R, PTPN13, PTPN9, PTPRS, PTS, PXDN, PXMP4, R3HDM2, RAB11FIP2,
RAB13, RAB23, RAB28, RAB2B, RAB32, RAB3D, RAB3IL1, RAB40B, RAB4B, RAB9A, RABGAP1L, RAD51B, RADIL, RAI2, RAMP2, RAP1GDS1, RASA1, RASA3, RBBP9, RBM39, RBMS3, RCBTB2, RCOR3, RDH12, RECK,
RECQL, REPS2, RERE, REXO5, RFTN1, RFTN2, RGS1, RGS11, RGS2, RGS4, RHOBTB1, RHOBTB2, RHOQ, RIGI, RILPL2, RIN2, RIPOR3, RIPPLY1, RNASE4, RNASEL, RNF122, RNF125, RNF144A, ROBO1, RORA,
RP2, RRBP1, RSF1, RSPH1, RSPO3, RTL1, RUFY2, RUFY3, RUNX1, RUNX1T1, RXRA, SAMD1, SAMD14, SAMD5, SAV1, SBF2, SBSN, SCAPER, SCARA3, SCARA5, SCARB2, SCFD1, SCP2, SCPEP1, SCRN1,
SDCCAG8, SDF2L1, SDK1, SEC14L1, SEC16B, SEL1L, SELENOP, SEMA3B, SEMA3C, SEMA4A, SEMA6B, SEMA6D, SENP7, SEPTIN10, SEPTIN4, SERF1B, SERHL2, SERPING1, SERTAD4, SESN1, SESN3, SETD2, SFPQ, SFRP1, SGCD,
SGCE, SGK3, SH3PXD2A, SHISA5, SIAE, SIK1, SIRPA, SIRT5, SIRT6, SIX5, SKI, SLC10A2, SLC10A6, SLC16A2, SLC18A2, SLC1A3, SLC1A7, SLC25A35, SLC25A45, SLC26A2, SLC2A13, SLC30A4, SLC30A9, SLC35B4, SLC35D4,
SLC38A10, SLC38A9, SLC39A13, SLC40A1, SLC43A3, SLC44A1, SLC46A3, SLC49A4, SLC67A2, SLC7A2, SLC7A7, SLC8A1, SLC9A9, SLC9D1, SLCO3A1, SLCO5A1, SLIT3, SMAD9, SMARCA1, SMARCAL1, SMARCC2, SMARCD2, SMIM1, SMOC2, SNAI2,
SNAP47, SNED1, SNX1, SNX14, SNX29, SNX6, SOD3, SORCS2, SOS2, SOX4, SP4, SPAG9, SPATA6L, SPATS1, SPEF2, SPHKAP, SPIDR, SPINK6, SPPL2A, SPTBN1, SPTSSA, SQOR, SRPK2, SRSF5, SSBP3,
SSC5D, SSH1, SSH3, SSPN, ST6GALNAC2, ST6GALNAC6, STARD5, STARD8, STARD9, STAT1, STAT2, STEAP3, STEAP4, STK17B, STMN2, STRBP, STX1B, STX2, STXBP4, STXBP5, SULF1, SUMF1, SUOX, SUSD2, SVEP1,
SYAP1, SYNE2, SYNE3, SYNPO, SYNRG, SYT11, SYTL4, TACC1, TAF15, TAP2, TAPBP, TASOR, TASP1, TATDN1, TATDN3, TBC1D19, TBC1D2B, TBC1D32, TBC1D4, TBC1D5, TBC1D8B, TBCK, TBL2, TBXA2R, TCAF2,
TCF7L2, TCP11L1, TCP11L2, TCTN2, TDO2, TDRD3, TEF, TEP1, TET2, TFB1M, TGFBI, TGFBR1, THBS3, THSD4, THTPA, THY1, TIFA, TIMP4, TIPE1, TLE2, TLE6, TLN2, TLR2, TLR5, TM9SF3,
TMC6, TMEM100, TMEM154, TMEM156, TMEM167B, TMEM175, TMEM218, TMEM230, TMEM254, TMEM260, TMEM42, TMEM59, TMEM64, TMEM67, TMEM86A, TMEM94, TMTC1, TMTC4, TMUB1, TMX3, TMX4, TNFAIP6, TNFRSF21, TNFSF11, TNIP1,
TNIP3, TNN, TNNT1, TNNT3, TNS2, TNXB, TOR3A, TP53BP1, TPBG, TPBGL, TPR, TPRG1L, TPST1, TRA2A, TRAPPC12, TRAPPC9, TRARG1, TRIL, TRIM14, TRIM2, TRIM33, TRIM44, TRIM46, TRIM59, TRIM69,
TRIOBP, TRIP11, TRIQK, TRMT2B, TRPS1, TSC22D3, TSGA10, TSPAN11, TSPAN12, TSPAN17, TSPAN18, TSPO, TSPYL4, TTC16, TTC21B, TTC3, TTC38, TTC8, TTLL10, TWSG1, UACA, UBE2L6, UBN2, UBR1, UBTF,
UBXN2B, UEVLD, UFL1, UFSP2, UGGT1, UGGT2, UHRF2, ULK4, UNC93B1, UPRT, USP11, USP25, USP8, VCAN, VEGFB, VEGFD, VGLL4, VKORC1, VPREB3, VPS13B, VPS26B, VPS26C, VSIG10, VSIR, VSTM2A,
VWA8, WDPCP, WDR11, WDR19, WDR41, WIPF1, WIPI1, WNT9A, WRN, XAF1, XKR5, XRCC4, YPEL1, YPEL3, YPEL4, ZBTB1, ZBTB10, ZBTB20, ZBTB25, ZBTB38, ZBTB7C, ZBTB8B, ZCCHC14, ZCCHC24, ZDHHC1,
ZDHHC20, ZEB2, ZFAND4, ZFAND6, ZFC3H1, ZFP36, ZFP36L1, ZFPM2, ZFTA, ZMYND8, ZNF146, ZNF217, ZNF25, ZNF260, ZNF324, ZNF354C, ZNF395, ZNF446, ZNF516, ZNF521, ZNF608, ZNF654, ZRANB3, ZSCAN26

Study: GSE201217
Link: https://rummageo.com/term-search?q=GSE201217
